# CRCGN016_MCF10A.TP53.M_24H:H23

Organism: Homo sapiens
Source: Harmonizome dataset Carcinogenome Chemical Perturbation Carcinogenicity Signatures
Set type: small molecule perturbation
Association: gene-small molecule perturbation associations by differential expression of gene following small molecule perturbation
Measurement: gene expression by L1000 assay

2,2-bis(bromomethyl)-1,3-pro?panediol, technical grade 34.02 um perturbation at 24 h in MCF10A.TP53.M (Carcinogenome)

Increased expression (51):
- CASP2 (caspase 2)
- TLR4 (toll like receptor 4)
- MTA2 (metastasis associated 1 family member 2)
- IKZF1 (IKAROS family zinc finger 1)
- ELAVL1 (ELAV like RNA binding protein 1)
- ZNF586 (zinc finger protein 586)
- MDM4 (MDM4 regulator of p53)
- SLC37A4 (solute carrier family 37 member 4)
- PTPRJ (protein tyrosine phosphatase receptor type J)
- IKBKE (inhibitor of nuclear factor kappa B kinase subunit epsilon)
- CBL (Cbl proto-oncogene)
- ST8SIA4 (ST8 alpha-N-acetyl-neuraminide alpha-2,8-sialyltransferase 4)
- SSR3 (signal sequence receptor subunit 3)
- AMFR (autocrine motility factor receptor)
- NUTF2 (nuclear transport factor 2)
- HNRNPL (heterogeneous nuclear ribonucleoprotein L)
- LILRA6 (leukocyte immunoglobulin like receptor A6)
- STAT2 (signal transducer and activator of transcription 2)
- DOCK5 (dedicator of cytokinesis 5)
- ACAA1 (acetyl-CoA acyltransferase 1)
- CFP (complement factor properdin)
- FPR2 (formyl peptide receptor 2)
- LILRA5 (leukocyte immunoglobulin like receptor A5)
- MAP3K1 (mitogen-activated protein kinase kinase kinase 1)
- HNRNPH1 (heterogeneous nuclear ribonucleoprotein H1)
- SCNN1B (sodium channel epithelial 1 subunit beta)
- ADPRH (ADP-ribosylarginine hydrolase)
- DMXL2 (Dmx like 2)
- WFS1 (wolframin ER transmembrane glycoprotein)
- STK17B (serine/threonine kinase 17b)
- PDCD1LG2 (programmed cell death 1 ligand 2)
- PLA2G2D (phospholipase A2 group IID)
- CCDC92 (coiled-coil domain containing 92)
- PRR16 (proline rich 16)
- KCTD20 (potassium channel tetramerization domain containing 20)
- TJP1 (tight junction protein 1)
- PACSIN3 (protein kinase C and casein kinase substrate in neurons 3)
- KRT34 (keratin 34)
- INCENP (inner centromere protein)
- TLCD3A (TLC domain containing 3A)
- ADGRE1 (adhesion G protein-coupled receptor E1)
- APBB1IP (amyloid beta precursor protein binding family B member 1 interacting protein)
- ZNF665 (zinc finger protein 665)
- DEFB126 (defensin beta 126)
- PIK3CG (phosphatidylinositol-4,5-bisphosphate 3-kinase catalytic subunit gamma)
- WIF1 (Wnt inhibitory factor 1)
- RBBP5 (RB binding protein 5, histone lysine methyltransferase complex subunit)
- STT3A (STT3 oligosaccharyltransferase complex catalytic subunit A)
- STK32B (serine/threonine kinase 32B)
- ZNF544 (zinc finger protein 544)
- GRHL2 (grainyhead like transcription factor 2)

Decreased expression (13):
- RNF167 (ring finger protein 167)
- PCCB (propionyl-CoA carboxylase subunit beta)
- RPA3 (replication protein A3)
- NRIP1 (nuclear receptor interacting protein 1)
- LYPLA1 (lysophospholipase 1)
- CORO1A (coronin 1A)
- LYPLA1-TCEA1 (LYPLA1-TCEA1 readthrough)
- ADI1 (acireductone dioxygenase 1)
- TUBA4A (tubulin alpha 4a)
- AKR7A2 (aldo-keto reductase family 7 member A2)
- SIGMAR1 (sigma receptor chaperone 1)
- PNPO (pyridoxamine 5'-phosphate oxidase)
- CDKN2C (cyclin dependent kinase inhibitor 2C)
